Organism: Homo sapiens
Source: Harmonizome dataset LINCS L1000 CMAP CRISPR Knockout Consensus Signatures
Set type: gene perturbation
Association: gene-gene associations by differential expression of gene A following perturbation of gene B
Measurement: gene expression by L1000 assay

Increased expression (250):
CHP1, POSTN, GPNMB, CD52, ABHD4, UCHL1, ZNF589, NFKBIE, ASPN, POU2AF1, ADGRG2, TLCD3A, CYP4B1, TNFAIP3, PLPP3, AGR2, ODC1, HMGA1, RRAGD, FZD5, EMX2, CES1, RFTN1, CAV1, YBX3,
PLN, XIC, SPRY2, FOXO1, FGG, ENC1, ALDH1A1, PRKAR2B, HOPX, NLRP2, CLDN10, ALDH3A2, MNAT1, PMM2, GSTP1, BIK, TSPYL5, RAB11FIP1, NUAK1, MEF2C, CAV2, BPIFA1, CBX6, CERT1, GSR,
NOTCH3, GARS1, TPD52, AP1S2, EPHX1, CD9, DDR2, SPRY1, AKAP12, CYP1B1, MREG, RBMS1, LRP12, LCK, RAMP1, ADGRL2, IARS2, CHST11, PODXL, MMP12, PRKCB, ESRP1, CCK, GINS4, ZSCAN18,
RPS6KA2, CD200, LOXL1, G0S2, MYO5C, CHST2, G6PD, AKR1B1, RAP2A, ACP5, IRS2, RIPK4, RARRES2, ANK3, TUBB2A, MOXD1, TCTA, WWTR1, CCNF, FN1, TUBA1A, MMP14, SPINT1, TNNC1, CHRDL1,
CXCL9, CMAHP, POLDIP2, MSMB, BTG1, CADPS2, TMC5, NCK1, HSPG2, ZBTB16, RGS17, CLEC11A, SLC38A6, SLC7A7, PFN2, CCDC69, CITED2, WSB2, QPCT, PNMA1, AKR1C2, DGKZ, CD81, PLA2G7, S100A10,
KDM6A, APBB2, GULP1, DAPK1, CSRP3, GLTP, SIX1, TRIP6, NUTF2, CD79A, WFDC2, ARHGAP32, RFC4, MLPH, COCH, CDV3, PCGF2, ZNF706, UGP2, PLPBP, KRT19, SPIN1, CEP15, THAP11, GCHFR,
CD79B, PLD3, IRS1, ACP6, CDC42SE1, SLC25A6, PIAS2, TOX, PLA1A, EMP1, LAMP3, NVL, MAGED1, TMSB15A, FXR1, H2AX, MYH10, RNF130, SPRED2, PCDH9, ZNF423, TFDP2, TMEM131L, BSPRY, NAXD,
DSTN, SCD, CD22, TCL1A, WWC2, PAEP, NOP56, ECM1, CCL19, RAB3B, TACC2, FADS3, IFT57, IDH2, NRCAM, CCNB1, ZNF91, GALNT12, CYP24A1, SCNN1A, TPST2, LIN28A, SULT1C2, GRB14, QRSL1,
LGALS2, TBC1D16, ZNF281, SFRP4, LOXL2, GNA14, MTUS1, PNMA2, BCL2A1, GINS1, HNRNPA0, SYNE1, CCL20, PDP1, FXYD2, SLIT2, NFKBIA, GCNT3, KLF9, NUSAP1, NTS, RAB15, BRD2, CDK14, ABHD2,
WT1, MUC4, CGGBP1, TCF7L1, SPRING1, PGC, DYNLL1, TCF3, BNIP3, TNFSF9, RHCG, PLEKHA1, IFRD2, GSPT2, NUDT11, PDIA3, STK24, BMAL2, FAIM, ALOX15B, FZD6, PRKD3, RGCC, SWAP70, RFC2

Decreased expression (250):
IFIT1, IFI44L, ISG15, IFI27, AQP1, IFI6, MX1, IFI44, S100A4, TNFSF10, ASS1, IFITM1, DLK1, MT1E, DNAJC12, STK10, GSTM3, CLU, IFIT3, CFB, CX3CR1, OLFM4, CXCL12, CASP1, CXCL14,
RSAD2, HERC6, XAF1, SIRT3, JCHAIN, OAS2, STMN2, BBOX1, IFITM2, ABCB1, ABAT, PPBP, MT1F, IKZF1, RPS4Y1, AGTR1, MT1H, GATM, RB1, DDX60, SLPI, IFIT2, LGALS3BP, MT1G, OASL,
FCGBP, TFF1, SCGB2A2, HBD, SLC39A14, TGFBR3, SORD, SOX9, QPRT, SRGN, ADI1, HERC5, IGFBP4, VCAM1, TGFBI, SLC27A2, MNDA, CGA, HBB, RTP4, PDGFD, GRIA2, SLC30A1, FABP1, AQP3,
CXCL10, MT1HL1, TBX3, MAP3K5, FCER1A, LYZ, KRT23, HMGCS1, NTRK2, OAS3, TSPAN13, MX2, TENT5A, DNAJC6, OXTR, SLC39A6, TYROBP, KRT20, COL4A5, RCAN1, CASP10, OAS1, S100P, PRG2, IRF7,
GATA2, ARG1, TLR4, MAP7, SELENOP, HMGCS2, UGT2B28, GLUD1, TCN1, CD93, BST2, PLAGL1, KRT5, IRF9, TFF3, GCA, IFI35, DEFB1, CHSY1, CDKN2A, KRT14, SAMSN1, SERPINA1, RIGI, CCP110,
SPINK4, AGT, SLC75A1, GALNT3, TRIM29, SLC2A10, ADIRF, A2M, PROM1, PTPRN2, SERPINB6, TMEM267, PLA2G2A, TLE4, SCGB1D2, LGALS4, PSAT1, PRDX2, ITPRID2, CH25H, RNASE1, IFIT5, MGST2, RNASET2, PRRG1,
PF4, CLC, FNDC3A, BICC1, PFDN4, C1QA, F12, RTN2, ATP8B4, MAGEA3, ALDH8A1, SELENBP1, CYTL1, ADGRA3, CXCL11, RNASE2, GOLGA8H, LST1, S100A2, CLTB, RET, RNASE3, ITGB4, C1QB, KRT17,
SCUBE2, SERPINE2, SLC2A5, DYNLT1, NEFH, REG3A, MT1X, PCSK6, KIF2C, SLC19A2, FOXF1, S100A9, CCR1, PCK1, APOD, ADD3, FCER1G, FRZB, SERPINB5, MSRB2, PCK2, GPM6B, EPB41L3, PI3, KAT2B,
SUB1, SLC12A2, SPATS2L, HSD17B11, MYO1F, CPA3, MT2A, GATA6, PDZK1IP1, PYCARD, FCGR3B, SAMD9, SHLD2, CTSG, IGFBP5, RUNDC3B, BAZ2B, DHRS2, GBP1, KRT10, APOC2, IFIH1, MS4A3, ADCY7, SOWAHC,
NKG7, CST7, BHMT, IL18RAP, APOA1, GPR171, CREB3L2, SNAP25, OLR1, UGT2B15, LTF, CD302, NMU, ACAT1, REEP1, C1GALT1C1, CPS1, SCAF4, NRIP3, ADCY9, DNAJA3, MXRA5, HSDL2, CAMTA1, L1CAM

Set: OLIG2
oligodendrocyte lineage transcription factor 2. This gene encodes a basic helix-loop-helix transcription factor which is expressed in oligodendroglial tumors of the brain. The protein is an essential regulator of ventral neuroectodermal progenitor cell fate. The gene is involved in a chromosomal translocation t(14;21)(q11.2;q22) associated with T-cell acute lymphoblastic leukemia. Its chromosomal location is within a region of chromosome 21 which has been suggested to play a role in learning deficits associated with Down syndrome. [provided by RefSeq, Jul 2008] (NCBI Entrez Gene Database, 10215)
Link: https://ncbi.nlm.nih.gov/gene/10215
